Set: SPINT2
Organism: Homo sapiens
Source: Harmonizome dataset CM4AI KOLF21J CRISPRi Gene Perturbation Atlas
Set type: gene perturbation
Association: gene-gene perturbation associations by differential expression of gene A following perturbation of gene B
Measurement: gene expression by RNA-seq
serine peptidase inhibitor, Kunitz type, 2. This gene encodes a transmembrane protein with two extracellular Kunitz domains that inhibits a variety of serine proteases. The protein inhibits HGF activator which prevents the formation of active hepatocyte growth factor. This gene is a putative tumor suppressor, and mutations in this gene result in congenital sodium diarrhea. Multiple transcript variants encoding different isoforms have been found for this gene. [provided by RefSeq, Oct 2009] (NCBI Entrez Gene Database, 10653)

Increased expression (205):
CARD16, OR10A2, ADTRP, SLC25A41, GJA10, FOXR1, SIGLEC5, ASPA, GYPB, IL5RA, AZGP1, SLC5A1, IYD, SLC26A4, KNG1, GNLY, NXPH4, TRIM15, TM4SF20, SLC23A3, ADGB, GADL1, CNDP1, FGF5, CCDC87,
KRTAP13-4, CD34, NEUROD1, ASCL5, NLRP9, ACY3, ASB11, TPSD1, TNFRSF9, OR1L6, OR2AJ1, DLL4, MISP, TREML1, LBX2, NLRP6, EQTN, SAXO3, TTLL13, SELP, GIPC3, ZNF726, SAPCD1, CD300LF, ADGRG3,
SRGN, LORICRIN, DNAI7, ERLN, PNMA6E, LY6L, H1-8, ELOA2, CABCOCO1, KASH5, CALHM5, SMLR1, LMNTD1, CFC1, IL36G, IZUMO4, TBX20, ZNF99, SYCP2, MEP1A, CFHR3, GJA3, CCDC17, CCR6, GCSAM,
GATA4, WNT9B, C7, CCR3, SLC45A2, IL5, CD48, FOLR1, SLC17A8, TRIM7, CLEC4D, NYX, S100Z, LMAN1L, KCNA7, HCRT, CCNA1, CLIC5, CLIC2, RSAD2, TMEM132E, CTF1, MORC1, SLC40A1, OR1B1,
HUS1B, PSKH2, ITGA11, NT5C1A, CHIT1, TBX1, LENEP, KLK7, FBXO40, KLK15, ISL2, UBXN10, PCDHGA2, ENTPD8, TBXA2R, GPR15, AKR7A3, CYS1, CALML6, SUN3, RNASE11, SP100, EOMES, CHRM1, TMEM86A,
LGALS2, SNAP91, TMEM86B, PATE2, AQP1, DLEC1, CYP3A43, PADI1, CCDC70, MC5R, CLCA4, CHST5, DKK1, KRT222, PF4V1, NUTM2F, ALOX15B, ZNF547, CRTAP, ZNF182, KCNH7, ELL, LMCD1, BHLHE41, TAPBPL,
MYO15A, MAPK8IP2, GDPGP1, CBY3, ABI3, BATF2, NPHS1, ASL, ENTREP1, ACYP2, PNRC1, CD81, LRCH3, ORMDL2, RAMP2, DPYSL4, FAM3C, NFX1, HES6, NFKBIA, TCOF1, LZIC, PTGES3, CA5B, VRK2,
RACK1, SEPTIN1, IRF4, EIF2AK4, MPP4, MAP1LC3B2, DUSP3, MAMDC2, RAB5A, ZFHX4, GTSE1, RPGR, SSH2, LYPD6B, RETREG3, SLC35B1, GNB2, SEC11A, C19orf53, ZNF530, ZNF443, MAP2, GABARAPL1, RBM17, MID2,
ZNF850, OPRM1, ERLIN2, DMAC1, CTNNA3

Decreased expression (104):
- CALHM2 (calcium homeostasis modulator family member 2)
- SPINT2 (serine peptidase inhibitor, Kunitz type 2)
- HDAC10 (histone deacetylase 10)
- RNF25 (ring finger protein 25)
- ZNF555 (zinc finger protein 555)
- TRMO (tRNA methyltransferase O)
- LHX1 (LIM homeobox 1)
- KCNJ11 (potassium inwardly rectifying channel subfamily J member 11)
- POU2F2 (POU class 2 homeobox 2)
- IRX3 (iroquois homeobox 3)
- CD226 (CD226 molecule)
- ANXA9 (annexin A9)
- HIPK4 (homeodomain interacting protein kinase 4)
- MEIOB (meiosis specific with OB-fold)
- IFITM10 (interferon induced transmembrane protein 10)
- ISLR2 (immunoglobulin superfamily containing leucine rich repeat 2)
- LPAR5 (lysophosphatidic acid receptor 5)
- MBLAC1 (metallo-beta-lactamase domain containing 1)
- SLC25A45 (solute carrier family 25 member 45)
- IL11RA (interleukin 11 receptor subunit alpha)
- SHISA7 (shisa family member 7)
- TNS4 (tensin 4)
- CPB2 (carboxypeptidase B2)
- SHD (Src homology 2 domain containing transforming protein D)
- CLDN5 (claudin 5)
- B3GNT9 (UDP-GlcNAc:betaGal beta-1,3-N-acetylglucosaminyltransferase 9)
- ACOT12 (acyl-CoA thioesterase 12)
- TMC2 (transmembrane channel like 2)
- GSTT2 (glutathione S-transferase theta 2 (gene/pseudogene))
- CKM (creatine kinase, M-type)
- ANKRD65 (ankyrin repeat domain 65)
- IRGM (immunity related GTPase M)
- CD200R1 (CD200 receptor 1)
- SLC11A1 (solute carrier family 11 member 1)
- PCP4L1 (Purkinje cell protein 4 like 1)
- CER1 (cerberus 1, DAN family BMP antagonist)
- TPTE2 (transmembrane phosphoinositide 3-phosphatase and tensin homolog 2)
- TMEM196 (transmembrane protein 196)
- NBPF8 (NBPF member 8)
- SLA (Src like adaptor)
- SLC25A34 (solute carrier family 25 member 34)
- DUSP29 (dual specificity phosphatase 29)
- LOC122526780 (uncharacterized LOC122526780)
- OR2A12 (olfactory receptor family 2 subfamily A member 12)
- RIMKLB (ribosomal modification protein rimK like family member B)
- PDE1A (phosphodiesterase 1A)
- PDE4D (phosphodiesterase 4D)
- ARSD (arylsulfatase D)
- EIF5AL1 (eukaryotic translation initiation factor 5A like 1)
- JPH1 (junctophilin 1)
- MCMDC2 (minichromosome maintenance domain containing 2)
- OR2H2 (olfactory receptor family 2 subfamily H member 2)
- PGAP3 (post-GPI attachment to proteins phospholipase 3)
- RPAIN (RPA interacting protein)
- SDF4 (stromal cell derived factor 4)
- TNK2 (tyrosine kinase non receptor 2)
- SLC39A13 (solute carrier family 39 member 13)
- TYW1B (tRNA-yW synthesizing protein 1 homolog B)
- ICA1 (islet cell autoantigen 1)
- SLC9A6 (solute carrier family 9 member A6)
- POLR1E (RNA polymerase I subunit E)
- ST8SIA3 (ST8 alpha-N-acetyl-neuraminide alpha-2,8-sialyltransferase 3)
- HNRNPH2 (heterogeneous nuclear ribonucleoprotein H2)
- PALB2 (partner and localizer of BRCA2)
- ZSCAN22 (zinc finger and SCAN domain containing 22)
- CMTM2 (CKLF like MARVEL transmembrane domain containing 2)
- CD44 (CD44 molecule (IN blood group))
- EIF4A3 (eukaryotic translation initiation factor 4A3)
- PANO1 (proapoptotic nucleolar protein 1)
- IL15RA (interleukin 15 receptor subunit alpha)
- SNX22 (sorting nexin 22)
- CD200R1L (CD200 receptor 1 like)
- ZNF222 (zinc finger protein 222)
- PTGES3L (prostaglandin E synthase 3 like)
- TMEM278 (transmembrane protein 278)
- MAN2B1 (mannosidase alpha class 2B member 1)
- SLC17A9 (solute carrier family 17 member 9)
- GLIPR1L1 (GLIPR1 like 1)
- ANKRD34B (ankyrin repeat domain 34B)
- JAG2 (jagged canonical Notch ligand 2)
- TOMM40L (translocase of outer mitochondrial membrane 40 like)
- VMAC (vimentin type intermediate filament associated coiled-coil protein)
- TBKBP1 (TBK1 binding protein 1)
- GRAMD2A (GRAM domain containing 2A)
- TEKT3 (tektin 3)
- CNBD2 (cyclic nucleotide binding domain containing 2)
- RIPK1 (receptor interacting serine/threonine kinase 1)
- L1TD1 (LINE1 type transposase domain containing 1)
- ACTN3 (actinin alpha 3)
- SARNP (SAP domain containing ribonucleoprotein)
- HHIP (hedgehog interacting protein)
- WIF1 (Wnt inhibitory factor 1)
- RNF207 (ring finger protein 207)
- MCOLN3 (mucolipin TRP cation channel 3)
- STOX1 (storkhead box 1)
- SDHC (succinate dehydrogenase complex subunit C)
- AKT2 (AKT serine/threonine kinase 2)
- PSMC2 (proteasome 26S subunit, ATPase 2)
- EDEM3 (ER degradation enhancing alpha-mannosidase like protein 3)
- TMEM74 (transmembrane protein 74)
- SERINC2 (serine incorporator 2)
- NEK4 (NIMA related kinase 4)
- RBMS1 (RNA binding motif single stranded interacting protein 1)
- ZNF502 (zinc finger protein 502)
